Organism: Homo sapiens
Source: Harmonizome dataset NIBR DRUG-seq U2OS MoA Box Gene Expression Profiles
Set type: drug perturbation
Association: gene-drug perturbation associations by differential expression of gene following drug perturbation
Measurement: gene expression by RNA-seq

Increased expression (6):
ATP5MF FAU RPL11 RPLP2 RPL35 TMSB10

Set: AB-07-WP43_0.01uM
Dose=0.01uM, Cidoxepin, Histamine H1 Receptor Antagonists;5-HT Reuptake Inhibitors;Histamine H2 Receptor Antagonists;Norepinephrine Reuptake Inhibitors targeting HRH1 (Novartis, 667468)
Link: https://pubchem.ncbi.nlm.nih.gov/compound/667468
